Set: Genes Up-Regulated In HD Grade 3 Markers In Human Cerebellum (HG-U133B) GSE3790
Species: Mus musculus
Database: Enrichr library HDSigDB Mouse 2021
Study: GSE3790
Set type: gene signatures collected for Huntington's disease research
Resource: https://www.hdinhd.org/

Genes (59):
Anapc16 Ankrd37 Arglu1 Asxl1 Bbip1 Bbx Boc C1qc Cabp7 Cdc42bpa Cert1 Cp Crb1 Crebrf Cyp39a1 Ebf1 Ebf3 Fignl1 Fnbp4 Gtf3a Hs3st4 Ifit3 Ino80d Ip6k2 Klhl5
Lcn8 Morf4l2 Papln Pdgfa Perp Pggt1b Pitpnc1 Pnpla7 Pnrc2 Ppp1r1b Ppp4r2 Prox1 Rab8b Rasd1 Rc3h1 Rnf144b Rnpc3 Rora Sfmbt2 Shisa6 Smad5 Snhg5 Snhg8 Socs3 Svip
Sytl4 Ttc32 Tulp4 Ube2h Ufm1 Uhmk1 Wdr26 Wdsub1 Zfas1
